# chlormezanone-5697

Organism: Homo sapiens
Source: Enrichr library Old CMAP
Set type: genes differentially expressed after treatment with a drug or compound
Resource: http://www.broadinstitute.org/cmap/

Up-regulated or higher (100):
RNASE2, RAB6B, WIPF1, GLDC, PCDHGB5, SRCAP, MARK2, ITGB3, PDE4B, CYP4F3, DDX60, LY96, SPN, NDRG2, GABARAPL1, PRDM11, P2RX2, OR2B6, COLEC10, SLC1A4, IDS, EML2, NT5E, MOBP, ARHGEF4,
IRF2BP1, TAT, DIRAS3, H2BC15, ART1, LPAR4, PRKG2, SCNN1A, SMPD1, NR5A2, PRKCA, CD22, PRND, SLC23A2, IL25, TRMT44, GPR52, ADGRF5, ACSM1, ADGRE3, SERPINF1, PKNOX2, SLURP1, GRK4, NPY6RP,
PHLDB1, SLC6A20, CD80, KLRB1, FSHB, PNLIPRP2, TAC3, ZNF205-AS1, MYL4, SPATA31F2P, ANP32A-IT1, EMC3, ACOT11, VLDLR, SLAMF7, CTSF, CLCA2, SDHD, RB1, ETV5, MST1, SIRPA, LPL, CYP7B1, OGT,
FAIM2, IFIT1, PRDM14, OR2F2, FGD1, CYP39A1, IL1B, MAPK14, GPLD1, RBFOX1, HFE, STAT5A, SLC2A3, APOE, SHISAL1, SRSF7, GH1, DTX3, ACAN, TJAP1, TIMP3, MMP3, LMTK1, ROPN1B, GLS

Down-regulated or lower (100):
- ACTL8 (actin like 8)
- ACTR3B (actin related protein 3B)
- ANKRD13C-DT (ANKRD13C divergent transcript)
- ANKZF1 (ankyrin repeat and zinc finger peptidyl tRNA hydrolase 1)
- ARRB1 (arrestin beta 1)
- B3GNT4 (UDP-GlcNAc:betaGal beta-1,3-N-acetylglucosaminyltransferase 4)
- BAG4 (BAG cochaperone 4)
- BMP15 (bone morphogenetic protein 15)
- BST2 (bone marrow stromal cell antigen 2)
- CBX4 (chromobox 4)
- CCNO (cyclin O)
- CCT6B (chaperonin containing TCP1 subunit 6B)
- CDHR2 (cadherin related family member 2)
- CLGN (calmegin)
- CNTRL (centriolin)
- CRABP1 (cellular retinoic acid binding protein 1)
- CRIP1 (cysteine rich protein 1)
- DEAF1 (DEAF1 transcription factor)
- DGAT1 (diacylglycerol O-acyltransferase 1)
- DNAJA4 (DnaJ heat shock protein family (Hsp40) member A4)
- ECHDC2 (enoyl-CoA hydratase domain containing 2)
- ECHDC3 (enoyl-CoA hydratase domain containing 3)
- EFNA3 (ephrin A3)
- ELP6 (elongator acetyltransferase complex subunit 6)
- EPHA2 (EPH receptor A2)
- ERCC5 (ERCC excision repair 5, endonuclease)
- FAABTP (fatty acid amide binding transmembrane protein)
- FAAH (fatty acid amide hydrolase)
- FAAP24 (FA core complex associated protein 24)
- FRK (fyn related Src family tyrosine kinase)
- FUZ (fuzzy planar cell polarity protein)
- GFPT2 (glutamine--fructose-6-phosphate transaminase 2)
- GNB1L (G protein subunit beta 1 like)
- GPX2 (glutathione peroxidase 2)
- GTF3C5 (general transcription factor IIIC subunit 5)
- HERC5 (HECT and RLD domain containing E3 ubiquitin protein ligase 5)
- HOXA4 (homeobox A4)
- IFT140 (intraflagellar transport 140)
- IFT70A (intraflagellar transport 70A)
- JUNB (JunB proto-oncogene, AP-1 transcription factor subunit)
- KLHL26 (kelch like family member 26)
- KREMEN2 (kringle containing transmembrane protein 2)
- KYAT1 (kynurenine aminotransferase 1)
- LCP1 (lymphocyte cytosolic protein 1)
- LHX1 (LIM homeobox 1)
- LIG4 (DNA ligase 4)
- LMNB1 (lamin B1)
- LOC100286895 (cell division cycle 27 homolog pseudogene)
- LOC100288941
- LOC100293559
- LOC51152
- LOC729991
- LONRF3 (LON peptidase N-terminal domain and ring finger 3)
- LRRC61 (leucine rich repeat containing 61)
- LSM14B (LSM family member 14B)
- LYPD1 (LY6/PLAUR domain containing 1)
- MACO1 (macoilin 1)
- MAP3K1 (mitogen-activated protein kinase kinase kinase 1)
- MAP6D1 (MAP6 domain containing 1)
- MITF (melanocyte inducing transcription factor)
- NEK11 (NIMA related kinase 11)
- PACS1 (phosphofurin acidic cluster sorting protein 1)
- PDK4 (pyruvate dehydrogenase kinase 4)
- PDPR (pyruvate dehydrogenase phosphatase regulatory subunit)
- PIGQ (phosphatidylinositol glycan anchor biosynthesis class Q)
- PODNL1 (podocan like 1)
- POLL (DNA polymerase lambda)
- PRICKLE3 (prickle planar cell polarity protein 3)
- QPCT (glutaminyl-peptide cyclotransferase)
- RAB33B (RAB33B, member RAS oncogene family)
- RNF125 (ring finger protein 125)
- RNF39 (ring finger protein 39)
- S100A9 (S100 calcium binding protein A9)
- SCD5 (stearoyl-CoA desaturase 5)
- SCG2 (secretogranin II)
- SEMA4A (semaphorin 4A)
- SERPINE2 (serpin family E member 2)
- SLC22A4 (solute carrier family 22 member 4)
- SLC26A6 (solute carrier family 26 member 6)
- SMPD2 (sphingomyelin phosphodiesterase 2)
- SOX12 (SRY-box transcription factor 12)
- SPINK4 (serine peptidase inhibitor Kazal type 4)
- SPINK5 (serine peptidase inhibitor Kazal type 5)
- SPTLC3 (serine palmitoyltransferase long chain base subunit 3)
- STARD3 (StAR related lipid transfer domain containing 3)
- TAF4B (TATA-box binding protein associated factor 4b)
- TBCCD1 (TBCC domain containing 1)
- TRABD (TraB domain containing)
- TRAPPC14 (trafficking protein particle complex subunit 14)
- TREM1 (triggering receptor expressed on myeloid cells 1)
- TRMU (tRNA mitochondrial 2-thiouridylase)
- USP5 (ubiquitin specific peptidase 5)
- VPS33A (VPS33A core subunit of CORVET and HOPS complexes)
- ZBTB6 (zinc finger and BTB domain containing 6)
- ZNF141 (zinc finger protein 141)
- ZNF286A (zinc finger protein 286A)
- ZNF557 (zinc finger protein 557)
- ZNF770 (zinc finger protein 770)
- ZNF778 (zinc finger protein 778)
- ZNF816 (zinc finger protein 816)
